Organism: Homo sapiens
Source: Harmonizome dataset LINCS L1000 CMAP CRISPR Knockout Consensus Signatures
Set type: gene perturbation
Association: gene-gene associations by differential expression of gene A following perturbation of gene B
Measurement: gene expression by L1000 assay

Increased expression (250):
SSBP2, CHAC1, MGP, CXCL8, CRYAB, ANXA1, MAL, IGFBP5, ATF3, DKK1, FABP7, FHL1, ISG20, ATP6V1D, IFIT1, H2AC6, RCAN1, SERPINA3, MYBPC1, SLN, CHI3L2, AKAP12, IFI6, LGALS3, BAMBI,
GAP43, TUBB2A, DNAJB9, EMP1, LCN2, RGS10, ISG15, CSRP3, PHLDA1, ZMAT3, KCNJ16, MT1X, C1orf54, CSTA, SH3BGR, GYPC, ERAP2, BEX4, DEFB1, ARID4A, DAZAP2, DDIT3, GPRC5A, ASS1, RBM34,
RNASET2, AP1S1, METRN, ASNS, CDKN1A, SAT1, IFI44, IFT20, RGCC, LTF, DNTT, EVI2A, TSPAN31, CD52, EIF5A, PI3, S100P, GATM, ARPC3, LY96, SELENOT, ALDH1A3, PRKCQ, IFIT5, GOLT1B,
RSL24D1, ADPRM, CALB1, PLIN3, ABLIM1, B3GNT2, NRN1, TFDP2, CDH3, MT1E, ACTA1, LYZ, ARHGEF6, TIMM22, ACTN2, ID3, ZNF277, RELB, TREM1, TXNDC9, SRPX2, GALNT12, OAS2, PLSCR1, ETHE1,
NMB, SLC2A10, ACTA2, PDE8B, SCRG1, DOK5, YIPF5, UBE2L6, CKS2, CFI, BEX1, MED6, RSL1D1, RAB8B, BCL2A1, EAPP, HACD1, RARRES1, NAMPT, CCL20, ITGAE, MT1G, ID4, MX1, EFEMP1,
SPRR3, PDCD10, TESC, MAFF, LMO2, ERP44, IFI44L, ARHGAP15, CDC42, TRIM22, TSPAN1, POLDIP2, KYNU, VAPB, CIAO2B, TRAF4, KRT81, SELL, MYL6B, CD3D, TNFRSF12A, HIGD1A, RND3, HTR2B, PSMB9,
TMOD1, CXCL12, PNO1, CAMK2N1, CHMP2B, IFIT3, MT1F, MAP1LC3B, FHIT, NDUFB5, RAP1B, RPS27L, TMEM100, ACOX2, MT1HL1, DARS1, CLDN7, NIBAN1, LRRN3, COG5, CD59, MAX, ABAT, SLC5A6, MYL1,
LYRM4, EIF3M, ABITRAM, CEBPG, GNA13, CRIPT, TP53I3, RGS4, AK4, LUM, GLIPR1, ERGIC2, RRAGD, MYO1C, MRPS33, POSTN, GPM6B, SERPINB2, ALDH1A2, MRPL39, ARL6IP5, ANXA2P2, PIGP, SSR3, RIOK3,
CITED2, ALOX5AP, MAGEH1, RGS2, HSPB6, ACP1, TAGLN2, DIRAS3, PTRH2, ABCG2, F3, SELENOW, DNAJB1, NMD3, CEP15, BID, MRPL40, JUN, SRRD, PTP4A1, CTSG, LIPT1, GFAP, PLAUR, MRPL35,
UPP1, EGR2, MME, CORO1A, DHRS3, UBE2E1, PHYH, AKR1B10, TNFAIP3, NUP37, CD1B, ATP6V1G1, SLC1A1, IL2RG, KRCC1, S100A7, ARMCX2, MYL2, IL15, NUDT4, PCDH9, MEN1, RAD23B, CDH2, GGPS1

Decreased expression (250):
MAP7, SMC1A, DNAJA3, BASP1, AQP3, LGR4, EXPH5, FASN, TOX3, TNS3, GREM1, MMP1, PHACTR2, FGFR3, CELSR1, RAPSN, SLC20A1, NCOR2, TSC2, ALDH7A1, TSPAN4, PLXNC1, AGTR1, SKIC2, EIF3B,
PLXND1, DDAH1, SIDT2, DSP, JPT2, VCP, MICAL2, MLPH, ARNT2, GUSB, MEIS2, NXN, SELENBP1, SLIT2, FOXM1, DEGS1, UBA1, PLCB3, BTBD3, GSTA1, PRKCZ, RTN1, SF3B2, HNRNPM, LMNB2,
C4BPA, COL7A1, TENT4A, SCGB1A1, RUNX3, LGR5, PMP22, OSBPL10, PLXNA1, AQP1, DNMT1, CXCL9, CD40, KANK2, DYNLL1, MYO1D, FARP1, LAPTM4B, BAG6, AKT1, ADGRF5, ISYNA1, TFF3, AKR7A2, ADARB1,
PIAS3, ACADVL, AP3D1, SCRIB, TXLNA, DAPK1, LAMA5, PLAT, NVL, RASIP1, AEBP1, RNASE1, BICC1, CBX1, PER3, SLC39A8, PLXNB1, MGRN1, CDC42BPB, FAM193A, GNA11, COL4A5, NOTCH2, NOTCH1, ACTN4,
AP2A2, RBM10, INTS1, AGR2, ETS2, PSMD2, AMIGO2, DYNC1H1, UGT2B17, SEC14L1, IMPA2, SDC1, NUMA1, DUSP7, DCLK1, FAM13A, STK25, ELAC2, DICER1, CCNF, SFTPB, CCDC92, PRKDC, HNRNPD, NSD2,
LIMCH1, COL18A1, SDHAP1, ALDH1L1, UBR4, MAP3K5, SLC23A2, SEPTIN10, FABP4, MAEA, PAXIP1, LAMB1, SDHA, IRAK1, STIP1, EML3, ATP9A, NOTCH2NLA, IDO1, MGLL, SLCO4A1, CPS1, CD320, LDOC1, BRD4,
PI4KA, SLC43A3, SIK1, BCAT2, ZBED1, CHD4, CCL19, ST18, PUM1, HOXD1, DAAM2, ADCY9, SETBP1, MAST4, KIAA0930, CENPB, NUAK1, SNRNP200, DHCR24, CDH11, ORC1, CTBP1, PPL, COL4A6, RXRA,
ENG, TARDBP, TBL1X, ABCB6, ATP1B1, MPRIP, RBM6, TPSAB1, AHCYL1, COL10A1, MN1, MCF2L, COL16A1, KIF13B, RIPK4, SNAI2, KIF20A, SMARCC2, NINJ2, CACNA2D2, PAFAH1B1, SEMA3C, DNMT3A, PPP3CA, EIF4H,
TUBB4B, APLP2, NELFB, WDR13, PTCH1, RABEP2, UGT2B15, KIF5B, DNAAF5, SLC39A6, SRGAP3, PSMF1, RBPMS, DLX5, ZCCHC14, PFAS, GPAA1, INSIG1, ABCA2, COL1A1, CHST1, ANOS1, GAS6, ENPP2, DVL1,
PLPP2, SLC4A2, CHERP, PRKCSH, GAREM1, MBD1, DKFZP586I1420, THOC6, HERC2, SQLE, MTUS1, TIMP3, NPC1, ADD1, DPYSL3, VARS1, IPO9, ARID1A, GPR143, FBLN2, PERP, PODXL, PRAME, MECOM, MAN2C1

Set: KLF12
Kruppel-like factor 12. Activator protein-2 alpha (AP-2 alpha) is a developmentally-regulated transcription factor and important regulator of gene expression during vertebrate development and carcinogenesis. The protein encoded by this gene is a member of the Kruppel-like zinc finger protein family and can repress expression of the AP-2 alpha gene by binding to a specific site in the AP-2 alpha gene promoter. Repression by the encoded protein requires binding with a corepressor, CtBP1. Two transcript variants encoding different isoforms have been found for this gene. [provided by RefSeq, Jul 2008] (NCBI Entrez Gene Database, 11278)
Link: https://ncbi.nlm.nih.gov/gene/11278
